# CPC013 PC3 6H-trichostatin a-10.0

Organism: Homo sapiens
Source: Enrichr library LINCS L1000 Chem Pert
Set type: genes differentially expressed after treatment with a drug or compound
Resource: https://clue.io/

Up-regulated or higher (140):
A4GALT, ABR, ACADL, ACKR4, ACLY, ADCK2, AHCYL2, AKAP17A, AKAP8L, AKAP9, AKR1C2, ANGEL2, AP1S1, AP1S2, APBB2, APMAP, APOA1, APOE, APOOL, AQP1, ARHGAP28, ARL4C, ATAD2, ATP5PF, ATP6V1F,
ATXN10, AURKB, BBIP1, BCL7C, BMP3, BRCA2, C11orf71, C6orf62, CA12, CA5BP1, CALCRL, CAPN9, CCDC144A, CCDC59, CCKBR, CCNA1, CCND2, CD8B, CDC14B, CDKN2A, CEP68, CHMP4A, CHRDL1, CLCN7, CLU,
CMPK1, COCH, COL1A1, COPS7B, COPS8, CORO1A, CPNE3, CRISP1, CTNNA1, CYP2A6, CYP2E1, DDX52, DHRS12, DHX38, DMTN, DNAH3, DNMT3L, EDA, EDEM3, ELK1, EMG1, ENSA, FBXO24, FNDC4, FSHB,
FUT1, GADD45A, GNAI3, GNAQ, GOLGA1, GRWD1, GTF2E2, GUCY1B1, HEG1, HLA-DRA, IFI44L, IGFBP1, IGHM, IL22RA1, IRS1, ITGA2, KCNJ1, KCNJ13, KCNQ2, KIR3DL1, KLHL35, LAMA3, LAMP1, LAP3, MARF1,
MIA2, MRM1, MRPL33, NAXD, NEU2, NOTCH1, NPAS2, NPEPL1, NPTN, NPTX1, NPY, NRG1, OGFRL1, PAGR1, PATJ, PKLR, PLS1, POGLUT2, PRCP, PROS1, PSIP1, PTK2B, PTMA, REEP4, RIPOR1,
RPA1, RTN3, TAF7L, TALDO1, TANC2, TMEM164, TMEM230, TMEM97, UBE2C, VCAM1, WASHC3, WWC2, ZNF586, ZNF816, ZNF91

Down-regulated or lower (84):
AASDHPPT, ABHD17A, ACSBG1, ACVR1, ADM, AIMP2, AKAP9, ALX3, AMACR, ARHGAP32, ARHGEF40, ARIH2, AUH, B3GALT1, BBIP1, BHLHE40, BMP7, CADM4, CALY, CAPZB, CASP3, CDK5RAP3, CHD3, CISD1, CLIC3,
COMMD4, CROCC, CYLD, CYP1A1, DAXX, DCAF7, DCLK2, DDX3X, DDX43, DKK3, DMAC2L, DNAH17, DSP, ELAVL1, ELF5, ELK4, ENO3, EPO, FBN1, FGFR2, FHL2, GAPDH, GDI2, GNPDA1, GORASP2,
GOSR2, GPHN, H3C8, HFE, HLA-DMA, HMG20B, HRH3, HROB, HSF1, IFNA2, JMJD6, KBTBD2, LINC00597, LINC01565, LYRM1, MAPKAPK2, METRN, MMP2, NIPSNAP1, NRAS, NUP133, NUSAP1, PCM1, PRR15L, PTPRK,
RFX5, RPN1, RUVBL1, SH3BP5, TIMM9, TMCO1, TSPAN4, UBE2L6, ZC2HC1C
